Organism: Homo sapiens
Source: CM4AI KOLF21J CRISPRi Gene Perturbation Atlas, Harmonizome

Up-regulated genes (215):
CARD18, RUNX3, PLAAT4, DIRAS3, TREML4, MYORG, ASB9, ACVRL1, ST18, CDCP2, THEMIS, SLC39A1, OVOL3, UTS2B, DPH7, CAPN14, MOBP, NUP107, CCNQ, EXTL2, LILRB5, AGAP5, NKX6-3, HHIPL2, SMCO1,
SIGLEC1, GPR179, SPMIP11, GPAT2, CAVIN1, UPK3A, CPLX4, LRRC72, SLC9C2, CHRM1, LYAR, SLC44A4, IL19, SYT15, GZMA, RBM18, SS18L1, TAB1, CD36, TRPM1, TBX10, KNG1, GPRC6A, CCNO, GPR68,
OLFM1, SMIM42, ENO1, PMF1, DDC, RASA4, HMGCS2, ZNF662, ASCL1, MCM7, OXGR1, LY86, EXOC3L4, CXorf65, LTB, PRR32, SERPINB8, GPR17, ETV3L, VTCN1, POPDC2, HDIP1, SPHKAP, CPNE3, ELOF1,
C2orf78, TPPP, PKDREJ, CABP5, CHRNG, OR4F17, TNFRSF14, TMEM82, ANKRD33, MMP24OS, MC5R, CDIPT, TAS2R1, NDUFS6, CTSO, OR51A4, RAI2, TP53INP2, SLC25A51, GPR12, DLX2, CYP21A2, ID1, PRG4, KRTAP5-2,
CHRNA1, TTLL13, PLCH2, DLL1, ARL5C, SULT2B1, TMPRSS13, LONRF3, SDR9C7, PBDC1, PCDHGA3, IHO1, H1-3, SLURP2, ACKR2, NECTIN2, PRSS57, DEFB109B, MYF5, DUXB, TRPV5, SPATA46, CMTM5, ASB11, CYP2C19,
PLCH1, KRT20, SLN, CLCN7, PTTG2, ROM1, SIGLEC7, OR2B6, RSPO1, PCDHA7, SLC22A16, VSX1, KIF5B, PLXNB3, MLC1, SOX9, OR5V1, TOPAZ1, MYO1A, CCL27, KIAA2012, MRPL10, TCL1A, ANKRD62, APOL1,
RFX7, PPP1R8, GBP3, AGTR1, S100A5, ARMCX5-GPRASP2, C6orf58, ZNF705D, LY6K, GUCY1A1, ATXN1L, ADGRF5, PGLYRP2, CIMIP2C, STX11, H2BC3, CD79A, ADAD1, GMFG, MAP3K7CL, CD226, MRPL12, PXT1, LRRC74B, TMEM217,
ZNF256, FZD3, SFTPA1, RNASE6, UXS1, TMPRSS15, WDR82, TRIM77, TRADD, HBE1, OPRD1, PRR20G, CSNK2A2IP, SSH1, DOK2, CDH20, CELA3A, DQX1, COL4A5, RTL10, PADI1, NUP133, NPIPA9, ESYT1, RGS21,
NOTCH2NLB, C2orf66, GML, MPC1L, EXTL1, TENT5B, LY6G6F, PGAP6, NDST4, TMEM156, INF2, PHF24, FAM240C, LBX2, MUC6

Silenced gene: TMEM35B
